Set: GSE205070_2_v_5_mertk_mouse
Species: Mus musculus (genes given as human orthologs)
Database: Harmonizome dataset RummaGEO Gene Perturbation Signatures
Description: rpe c57bl/6 p25 biol rep strain c57bl/6j epithelial wildtype none direct ex vivo use vs bmdm mertkov1 biol rep 1 bmdms strain c57bl/6j immune mertk knockout version macrophage differentiation (RummaGEO, )
Study: GSE205070
Link: https://rummageo.com/term-search?q=GSE205070
Set type: gene perturbation
Association: gene-gene perturbation associations by differential expression of genes across RNA-seq samples from NCBI GEO
Measurement: gene expression by RNA-seq

Increased expression (1098):
AAAS, AARS1, ABCA1, ABCB1, ABCC3, ABCD1, ABHD12, ABRAXAS2, ACLY, ACOX3, ACSL4, ACTB, ACTL6A, ADAM15, ADAM8, ADAM9, ADAP2, ADCY7, ADGRE1, ADISSP, ADPRH, ADSS1, AGFG1, AHSA1, AIDA,
AIF1, AIM2, AKAP10, AKT1, ALDH3B1, ALDH9A1, ALOX5AP, AMDHD2, AMPD3, ANAPC15, ANAPC5, ANKFY1, ANKS1A, ANTXR2, ANXA5, ANXA6, AOAH, AP1B1, AP2B1, AP3D1, AP5B1, APAF1, APBB1IP, APOBR, APRT,
ARAP1, ARHGAP15, ARHGAP17, ARHGAP18, ARHGAP19, ARHGAP22, ARHGAP25, ARHGAP30, ARHGAP4, ARHGAP45, ARHGAP9, ARHGDIA, ARHGEF1, ARHGEF2, ARHGEF6, ARHGEF7, ARL11, ARL4C, ARL8A, ARL8B, ARPC1B, ARRB1, ARRB2, ARSA, ASAH1,
ASAP1, ATF3, ATF4, ATF6, ATG7, ATG9B, ATIC, ATP13A2, ATP2A3, ATP6V0A1, ATP6V1A, ATP6V1B2, ATP6V1C1, ATP8B4, AUP1, B2M, B4GALT5, B4GALT6, B4GALT7, BABAM1, BATF, BAZ1B, BBC3, BCAT2, BID,
BIN2, BLM, BLNK, BLVRA, BMP2K, BMS1, BNIP2, BROX, BRPF1, BST2, BTK, C16orf54, C19orf38, C19orf47, C1orf162, C1QA, C1QB, C1QC, C3AR1, C4orf46, C5AR1, C5AR2, C6orf62, C9orf72, CACUL1,
CALCRL, CALM1, CAMK1, CAP1, CAPRIN1, CARD19, CARD9, CBFB, CC2D1B, CCDC22, CCDC50, CCDC71L, CCDC88B, CCDC93, CCL2, CCM2, CCND1, CCNE2, CCR1, CCR3, CCT8, CD14, CD180, CD200R1, CD28,
CD300A, CD300LB, CD33, CD36, CD37, CD48, CD52, CD53, CD5L, CD68, CD72, CD84, CD86, CD93, CDC37, CDC42SE2, CDK18, CDK20, CDK9, CDKN2C, CDKN2D, CDT1, CENPO, CEP83, CEP85,
CERK, CFL1, CFP, CHAF1A, CHERP, CHLSN, CHPF2, CHST12, CHST14, CIAO2A, CIC, CLCN5, CLCN7, CLEC12A, CLEC4D, CLEC4E, CLEC5A, CLEC7A, CLIC4, CLN3, CLN8, CLTA, CLTC, CMIP, CMTM3,
CMTM7, CNDP2, CNOT9, CNPY3, COLGALT1, COMMD4, COMT, COMTD1, CORO1A, CORO7, COTL1, CPNE2, CPSF1, CRAT, CREG1, CRLF2, CSF1R, CSF2RB, CSF3R, CTDP1, CTSA, CTSB, CTSC, CTSD, CTSS,
CTSZ, CYB5R1, CYB5R3, CYBA, CYBB, CYBC1, CYP20A1, CYP4V2, CYRIB, CYSLTR1, CYTH4, DAB2, DCK, DCLRE1C, DDX18, DDX21, DDX27, DDX41, DENND1C, DENND4C, DGKD, DGKZ, DGLUCY, DHRS3, DHX38,
DHX58, DHX9, DIAPH2, DMAC1, DNA2, DNAJC10, DNAJC11, DNAJC13, DNASE1L1, DNASE2, DNMT1, DOCK10, DOCK2, DOK1, DOK2, DOK3, DPEP2, DPP7, DRAM1, DSE, DTNBP1, DUS1L, DUSP3, DUSP7, DYNC1I2,
E2F1, E2F2, EBI3, EDEM1, EDEM2, EEA1, EFTUD2, EHBP1L1, EHD4, EHMT2, EID1, EIF4A3, EIF4E, EIF4E3, EIF4EBP1, ELANE, ELF2, ELF4, ELL, EMILIN1, EMILIN2, EMP3, ENPP1, ENTPD1, ENTPD7,
EPS15, EPSTI1, ERI1, ERP29, ESYT1, ETV3, ETV5, EVI2A, EVI2B, EXOC4, EXOSC8, F13A1, FAM168B, FAM20C, FAM50A, FARSA, FASTKD3, FASTKD4, FBLIM1, FCER1G, FCGR1A, FCGRT, FCRL2, FEN1, FERMT3,
FERRY3, FES, FGD2, FHL3, FIG4, FKBP15, FKBP1A, FLI1, FLOT1, FLVCR1, FMNL1, FMNL3, FNDC3B, FNIP2, FOXN2, FRMD4B, FRRS1, FTH1, FTL, FXYD5, FYB1, GAB3, GALC, GALK1, GALNS,
GALNT2, GALNT6, GAPDH, GAS6, GASK1B, GATM, GCNT1, GDF15, GGA2, GIT2, GLA, GLB1, GLG1, GLRX, GLUD1, GMFG, GMIP, GMPR2, GNA12, GNA13, GNAI2, GNAQ, GNL3, GNPTAB, GPATCH3,
GPNMB, GPR157, GPR176, GPR183, GPR34, GPR65, GPSM3, GRB2, GRK2, GRN, GSDMD, GUSB, GXYLT1, HACD4, HARS1, HAT1, HAUS4, HAUS8, HAVCR2, HCK, HCLS1, HEATR1, HEATR5A, HECTD3, HELB,
HEXA, HGSNAT, HHEX, HIP1, HK3, HLA-DMA, HLX, HM13, HMGA2, HMGCL, HMOX2, HNRNPM, HOXB3, HPGDS, HPRT1, HPS1, HPS6, HPSE, HSD3B7, HSP90B1, HSPA14, HSPA9, HSPD1, HTRA2, HVCN1,
HYOU1, IARS1, ICAM1, IDH1, IFI27L2, IFI30, IFNAR1, IFNAR2, IGF1, IGFBP4, IGSF6, IKBKE, IKZF1, IL10RA, IL10RB, IL16, IL17RA, IL21R, IL2RG, IL33R, IL4R, IL6R, IL7R, ILK, IMP4,
INO80E, INPP5D, INPPL1, IRAG2, IRAK3, IRF8, ISYNA1, ITGA5, ITGA8, ITGB1, ITGB2, ITPRIPL2, ITSN1, ITSN2, JAK1, JAK3, KCNK13, KCNN4, KCTD20, KDM2B, KHSRP, KIAA0930, KIF3A, KLF16, KLHL5,
KLHL6, KRI1, LACC1, LAMP1, LAMTOR3, LAPTM5, LAT2, LCP1, LCP2, LDHA, LETMD1, LFNG, LGALS1, LGALS9, LGMN, LHPP, LIG1, LIMD2, LIPA, LITAF, LMNB2, LMO2, LONRF3, LPL, LPXN,
LRP12, LRRC25, LRRC27, LRRC47, LRRC75A, LRWD1, LSP1, LST1, LTC4S, LTV1, LY86, LY9, LYL1, MAF, MAFB, MAFG, MAN1C1, MAN2B1, MANBA, MAP1S, MAP3K11, MAP3K3, MAP4K1, MAP4K4, MAP7D1,
MAPK7, MARCKS, MAST3, MAZ, MBNL1, MCM10, MCOLN2, MCTP1, MDM2, ME2, MED15, MEF2A, MFAP3, MFHAS1, MFSD1, MFSD11, MFSD12, MGAT2, MGAT5, MILR1, MKNK1, MLKL, MMP19, MOB3A, MOB3C,
MOCOS, MOGS, MON2, MORC3, MOSPD3, MPHOSPH10, MPP1, MRC1, MRPL3, MRPL4, MRPS15, MRTFA, MS4A7, MSN, MSR1, MTCL2, MTHFD1L, MTHFD2, MTMR14, MTMR6, MYADM, MYBBP1A, MYC, MYO1F, MYO1G,
MYO5A, MYO9B, NAA40, NAGLU, NAGPA, NAMPT, NAPSA, NARS1, NASP, NCEH1, NCF1, NCF2, NCF4, NCKAP1L, NCLN, NCOA3, NDC1, NDST2, NEURL3, NFAM1, NFATC1, NFATC2, NFKBID, NFXL1, NFYA,
NHLRC3, NIN, NINJ1, NKX3-1, NLN, NLRC4, NLRP1, NLRP3, NME4, NMRAL1, NOC2L, NOC4L, NOL9, NOLC1, NOP14, NOP2, NOP56, NPC1, NPTN, NQO2, NRP1, NRP2, NRROS, NSD2, NUDC,
NUP107, NUP133, NUP205, NUP54, NUP62, NUP85, NUP88, NUP93, ODF2, ORAI1, OSBPL11, OSBPL8, OSM, OTULINL, P2RX4, P2RY12, P2RY13, P2RY6, P4HA1, PACC1, PACS2, PADI4, PAQR7, PARP1, PARVB,
PARVG, PBDC1, PCDHA6, PCK2, PCNA, PCTP, PDIA6, PEAK1, PEDS1, PELP1, PES1, PF4, PFN1, PGAM1, PGAP6, PGK1, PHB2, PHKA2, PI4K2A, PID1, PIGQ, PIK3AP1, PIK3CD, PIK3CG, PIK3R5,
PIK3R6, PIKFYVE, PILRA, PIP4K2A, PIP4P1, PISD, PKIB, PKM, PKN1, PLA2G15, PLAU, PLAUR, PLBD2, PLCB2, PLCG2, PLD3, PLD4, PLEK, PLEKHM1, PLEKHM2, PLEKHO1, PLEKHO2, PLIN2, PLK3, PLK4,
PLOD1, PLOD3, PLXNC1, PLXND1, PMP22, PNPLA7, POC1B, POFUT2, POLA1, POLA2, POLD1, POLD3, POLQ, POU6F1, PPAN, PPARG, PPAT, PPM1M, PPP1R12C, PPP1R18, PPP1R21, PPP1R9B, PPRC1, PRCP, PRDX4,
PREB, PREX1, PRIM2, PRKACB, PRMT2IP, PRMT7, PRPF31, PSMD8, PSTPIP1, PTAFR, PTGIR, PTK2B, PTPN1, PTPN12, PTPN6, PTPN7, PTPRA, PTPRC, PTPRE, PWP2, QRICH1, R3HDM1, RAB11FIP5, RAB31, RAB32,
RAB3GAP2, RAB3IL1, RAB5C, RAB5IF, RAB7A, RAB8B, RAC2, RAD54L, RALB, RALGAPA2, RAP1A, RAP1B, RAP2A, RAP2B, RAP2C, RAPGEF1, RAPH1, RASA3, RASA4, RASAL3, RASGRP4, RASSF2, RASSF4, RAVER1, RBFA,
RBM17, RBM19, RBPJ, RCSD1, RENBP, RFC2, RFTN1, RGS1, RGS10, RGS14, RGS18, RGS19, RHOG, RHOH, RIN3, RINL, RIOX1, RIPK1, RIPK3, RNASE6, RNASEH2C, RNF130, RNF141, RNF149, RNF213,
RNF26, RPN2, RPS6KA1, RRAGC, RRP7A, RSU1, RTN4, RUBCNL, RUVBL2, S100A4, S1PR2, SAMD1, SAP30, SARS1, SASH1, SASH3, SBF2, SCARF1, SCLY, SCPEP1, SCYL1, SDC3, SDF2L1, SEC11C, SEC14L1,
SEC24D, SEL1L, SELENON, SELENOP, SELPLG, SEPHS2, SEPTIN11, SERGEF, SERINC3, SESN1, SESTD1, SET, SETDB1, SF3A2, SF3A3, SF3B2, SF3B4, SFMBT1, SFT2D1, SFXN1, SGPL1, SGSH, SH2B3, SH3BGRL, SH3BP5,
SH3GL1, SH3KBP1, SH3PXD2B, SH3TC1, SHISA5, SHMT2, SIAE, SIGLEC1, SIPA1, SIRPA, SKAP2, SKI, SKP2, SLA, SLAMF7, SLC11A1, SLC12A7, SLC15A3, SLC16A10, SLC18A1, SLC1A5, SLC20A1, SLC25A45, SLC29A1, SLC2A6,
SLC2A8, SLC35B4, SLC35F6, SLC35H1, SLC37A2, SLC38A10, SLC38A12, SLC38A7, SLC40A1, SLC43A2, SLC43A3, SLC66A3, SLC68A1, SLC7A7, SLC9A9, SLCO2B1, SMAP2, SMCR8, SMYD2, SMYD5, SND1, SNRNP25, SNX18, SNX2, SNX20,
SNX24, SNX29, SNX3, SNX30, SNX5, SNX8, SOAT1, SP100, SPECC1, SPEG, SPI1, SPIDR, SPNS1, SPP1, SPRED1, SPTSSA, SQOR, SRGAP2, SRM, SRSF2, SSBP4, SSH2, ST3GAL5, ST6GALNAC4, ST8SIA4,
STAB1, STAP1, STARD3, STARD3NL, STARD8, STARD9, STAT4, STEAP3, STING1, STK10, STK11IP, STK17B, STK4, STX2, STX4, SULF2, SUMF1, SUV39H1, SWAP70, SYCE2, SYMPK, TAGAP, TARS1, TASL, TBC1D10B,
TBC1D13, TBC1D31, TBC1D5, TBK1, TBXAS1, TCIRG1, TCOF1, TEC, TECPR1, TENT2, TESK1, TFE3, TFIP11, TGFB1, TGFBR2, TGFBRAP1, THEMIS2, THOC6, TICAM2, TIFAB, TIPE2, TLK1, TLN1, TLNRD1, TLR1,
TLR2, TLR6, TLR7, TLR8, TLR9, TM6SF1, TMC8, TMED5, TMEM106A, TMEM120A, TMEM120B, TMEM144, TMEM171, TMEM221, TMEM258, TMEM273, TMEM71, TMF1, TMPO, TMSB10, TNFAIP2, TNFRSF11A, TNFRSF13B, TNFRSF1B, TNFSF9,
TOMM40, TOR1AIP1, TPCN2, TPD52, TPI1, TPST2, TRAPPC14, TREM2, TRERF1, TREX1, TRIM14, TRIM27, TRIM47, TRIM8, TRIO, TRMT1, TRMT2A, TRPV2, TSPAN32, TSPAN4, TTC13, TTYH2, TTYH3, TUBB, TUBB2A,
TUBGCP2, TWF2, TXNRD2, TYK2, TYROBP, U2AF1, U2AF2, UAP1L1, UBAP2L, UBASH3B, UBE2Q1, UBTD1, UCHL5, UFSP2, UGGT1, ULBP1, UNC13D, UNC93B1, USP5, USP8, UTP3, UVRAG, VAC14, VAPB, VAV1,
VDAC2, VIM, VIPAS39, VMA22, VPS11, VPS18, VPS26A, VPS29, VPS33A, VPS35L, VRK1, VSIR, WAS, WASHC2C, WASHC4, WASHC5, WDFY2, WDFY4, WDHD1, WDR11, WDR18, WDR43, WDR5, WDR62, WDR76,
WDR81, WIPF1, WSB1, WWP1, XRN2, XYLT2, YBX1, YWHAG, YWHAH, ZBED4, ZC3H18, ZCCHC2, ZCCHC24, ZCCHC8, ZDHHC14, ZDHHC7, ZEB2, ZFAND2A, ZMIZ1, ZNF710, ZNFX1, ZRANB3, ZSWIM6

Decreased expression (1104):
FYCO1, SRGAP3, SBSN, NPR2, SDC2, WNT2, SPIRE2, RND3, STPG4, PLXNB1, PAQR9, PPARA, KAZN, TMEM63B, WIPF3, FGD1, SOX12, DPY19L3, GTF2I, RASL11A, LAMB1, RTN4RL1, CNST, WDTC1, SDR39U1,
FNDC4, WASL, KLHL13, PLCD3, LAMC1, ZNF23, SMARCA2, ZNF423, C9orf152, SERPING1, GSTT1, SLC13A3, KLHL12, ARHGEF19, MPDZ, SV2B, UNKL, LMX1B, MAGED1, SLITRK6, SLC16A4, HMCN1, MROH7, SERPINH1, KCNN3,
ITGAV, SLC45A2, LRRC75B, EFS, JPH2, SLC22A23, SOD3, CALD1, FOXO6, TSPAN15, FREM1, SLC35F2, PPP1R9A, FAM184A, FAM222A, THRA, AMOTL2, ENPP5, NTN4, ADAMTS2, C1QTNF4, ATP13A5, COBLL1, MFAP3L, CDH4,
ALX4, FLYWCH1, FBXO9, SEPTIN4, ISM1, CAVIN3, KLHDC8A, DNAJC22, TAFA5, KIAA1191, ITGA7, ZNF579, CDC42BPA, BCR, AMOTL1, CHI3L1, ATXN7L3B, CCDC141, HMGCS2, OBSL1, SCARA3, C8orf88, ADHFE1, AGRN, MAP7,
PDE4B, SLC19A3, TRIL, SPOCK1, SIPA1L3, STEAP2, OCIAD2, LRRC4B, LMBRD1, GTF2IRD1, ORMDL3, TRIB1, PDE9A, PCOLCE2, GIP, BMP2, ANKRD6, GJB6, RAI2, CAP2, WFDC1, AMOT, JAM3, VAT1L, TMEM47,
EDNRA, TUG1, GALNT10, CAPS2, MYO6, IL20RA, CTNNAL1, FZD8, TSPAN6, PCDHGA4, DOCK9, CCDC13, TEAD1, DLX3, CPQ, FADS3, PHC1, ECHDC2, USP13, YAE1, PGAP4, SLC2A1, TCIM, SLC16A2, PCMTD1,
PCBD1, STON2, EMX2, PLA2G7, HID1, DLG3, MMP16, FKBP9, PCNX1, LRRTM2, PHACTR3, THPO, RASEF, CPA3, IGF2BP1, TRIP6, ARHGAP29, LRRC1, PPFIA3, GPRC5C, ZNRF3, ARMCX2, FZD2, NUDT12, SMIM10L1,
LYPD6, ACYP2, FBXO44, TOGARAM2, TYR, PTGIS, BLACAT1, TMEM132C, SLC2A4, SLC22A8, DNAJB2, NUTF2, SMAD5, SOWAHA, DBN1, APBB1, NGF, CLDN2, CDC42EP1, MEGF6, EVA1A, PAWR, LYSMD2, PXDN, CHD6,
BDH2, TSPAN9, LTBP3, IVD, TMEM232, HHATL, NGEF, HSPB2, PTPN14, DNAJA4, MN1, WNT5A, CRHR2, DIPK1C, CNPY1, DDIT4L, AKAP12, GAS1, CDH13, DNAH8, NAALAD2, EFEMP2, PFN2, THAP12, GPR143,
PHYHD1, CORO2B, CALHM5, PIP5K1B, CD164, INSR, RASSF9, RYK, CPE, GAB1, ATRNL1, LDHB, USH1C, ARHGEF18, CAVIN2, AK1, ZNF608, TTLL13, BCAT1, SYTL2, TMEM108, ARHGAP44, DTX1, NR2E1, USP32,
EPM2A, PDILT, PBX1, BOC, ENPP4, SOX5, BMP15, BEND5, ZNF219, CAMSAP3, CLOCK, REC8, PABPC1L2B, KLHL24, HMX1, AMT, NCOA1, BNC2, RTN1, ENDOU, SGSM2, THBS1, EFNA5, CXADR, XPR1,
PCSK5, FAM13A, PFKM, RNF152, FGFRL1, SVIP, ZDHHC2, SLC20A2, WDR35, AHCYL2, SEC62, KIAA1614, NRK, TCAIM, ZGPAT, KCNJ11, RD3L, RRAGD, OTX2, TDRP, PALMD, DZIP1, DPYD, NFIX, SHISA4,
DROSHA, C4orf54, ITGB8, ILDR2, SESN3, SHROOM3, INHA, FBXL20, SALL2, FXYD1, SLC26A4, RRAS2, LRP3, SETBP1, KIF1B, COL18A1, CERS1, COL16A1, ZNF385B, MAOB, KCNK1, TENM4, ISLR, MTX3, RTL6,
MORN4, KIAA2012, HTRA1, GJA1, AXL, TMEM263, ARHGAP28, RNF14, AVPR1A, ARFIP2, PRKAA2, KCNA2, TDRD3, ARHGEF40, IGF1R, IGSF10, CHRD, NPNT, PDGFC, ARHGEF17, RAB11FIP2, SARDH, NYNRIN, PHACTR1, GPR139,
PLS1, SMPD1, PCDHB14, LOXL1, AHI1, GPR161, OLFML1, UBE2R2, ARHGAP42, PLA2G2C, PEBP4, USP6NL, LGI2, COL6A3, MCC, CAMSAP2, FAM135A, CCBE1, VSTM4, LAMA4, SYT17, SLC38A11, PITPNM2, CCDC68, PHLPP2,
GLI2, PDGFRL, HAPLN3, DPP4, MPP2, VPS37D, SLCO2A1, PARD6B, DENND2B, PRPF40B, LAPTM4B, VGLL3, FAM199X, RAB3IP, WDR6, CNTNAP4, DOK7, HLF, KLHDC7A, LUM, KCNJ12, SPTBN1, ATP6V1E2, LAMA1, TPBG,
SHROOM2, TGFBR3, SOX4, KDSR, POPDC1, IGSF3, TDRD9, HDAC11, NREP, OPTN, RAB39B, HYCC2, GLUL, RNF167, SLC22A2, SOSTDC1, FGF1, SLC30A4, KLHL7, PODN, SOX6, ZNF532, PDE1C, AS3MT, HSDL2,
EIF4B, PDGFA, ZNF609, TNS1-AS1, STXBP5L, MAP4K5, CALCOCO1, TSPAN5, MB21D2, MEIS1, IKZF4, CTSF, ATP9A, AIFM3, GASK1A, WDR86, H2AC25, F2R, MPPED2, SEMA6D, SLC25A35, FOLR1, MAPK8IP1, LGI1, PLCG1,
ZDHHC15, AQP11, SHROOM4, HSP90AA1, IGIP, IL25, C21orf140, LRRC23, TSHZ2, LRTM2, ADAMTS20, ITPR1, EFEMP1, FAM81A, PRCD, ROR1, RHPN1, SRPX2, CNTFR, LMAN1, FZD3, KYAT1, RBM46, CHIC1, IL33,
ARVCF, TNFRSF19, GRB10, FOXF2, DLG1, LRBA, SIX3, GLO1, BMP6, AGBL2, DAB1, SORBS3, LMOD1, ME1, KIF1A, NPR3, DOC2A, NHSL1, DDR2, PLEKHA6, OTX1, OAZ2, OTUB2, VEGFA, COL5A1,
TMEM8B, FLNC, PRIMA1, KDM5B, THRB, CHRNB4, RFLNB, RFLNA, CNTNAP2, PTPRM, NKAIN4, RAB37, MTTP, KCTD1, SUCO, CDC14A, YAP1, SLC41A1, FOXD1, SLC39A12, STK33, TLCD1, PDE4D, ZNF664, PYGM,
INS, COX6B2, PIK3IP1, NTRK3, CCDC8, PRLR, BMPR1A, CRIP3, PIK3R3, KCNE5, CCDC60, CYTL1, CCDC157, PDE1A, RAPGEF3, PYGO1, NR2F2, TMEM117, GPC4, NR1D1, ZNF629, ST3GAL6, WSCD1, TNFRSF11B, PPP2R3A,
VANGL2, DMTN, NBL1, ARNT2, MMP11, PDK2, RSPO3, DNAI2, MLANA, MYCT1, PARD3B, AASS, STK39, ABHD3, GRIK1, MINAR1, AGTR2, IRX3, CREB3L2, FUZ, GFOD2, PRDM16, IRS2, NPAS3, TNS2,
RCN1, SMIM1, ZNF827, ATP1B1, CMTM5, SGK1, CDR2, ZNF536, GRIA3, ZDBF2, PLSCR2, IL17RD, IFITM10, GABRA5, POU2AF3, YBX2, FOXI3, SHISAL1, GPX8, LYPD6B, EHBP1, KCNQ4, NRBP2, AXIN2, EPHB4,
CPT1A, UBXN2A, NEDD4, PHYH, ABLIM3, SNRPN, FKBP10, MIGA2, SPATS2L, BMP7, WWTR1, NFIA, KLHDC8B, SLC43A1, NRN1L, LIMCH1, GULP1, PRKCZ, PDZRN3, CBARP, BACE2, ZNF503, VSNL1, EFNB1, SYN3,
IGFBP7, UBXN10, SOBP, SLC38A4, ZBTB8B, PORCN, FXYD6, KLHL30, GABRA4, CROCC2, FBXO16, RHOJ, RAB11FIP4, CHKA, ART3, SH2B1, GNAL, ETNK1, CNTF, NID2, OGN, INSYN1, PALM, VEPH1, MME,
CPEB4, CCDC33, ZKSCAN7, LGALS12, GDF11, ST3GAL1, DIPK1B, SETD7, SLC38A3, EPDR1, FSTL4, ROR2, NFIB, GNAO1, NDFIP1, ANO1, GARIN5A, LIMK2, ADORA1, CYS1, AUTS2, ACKR3, CLDN10, ZHX2, NPDC1,
PDGFRB, SLC5A3, PM20D1, ABHD2, PKDREJ, CLDN12, LRIG3, MTUS1, SERTAD4, CACHD1, ZFYVE9, PALS1, ADGRL1, ZBTB47, PTCH1, MRO, DENND2A, CCKAR, RHBDL3, USP46, CLDN1, TMEM88, ADAMTS15, SLC5A5, RASSF10,
VNN1, LGALS4, FBLN5, GABRB3, ADAMTSL1, IGFBP3, GRIK5, ADRA1B, INTU, FLRT1, CIPC, TNXB, CHD3, DCBLD1, SRR, SORBS1, SLC2A12, NTRK2, MTSS2, GSX2, GPR83, EHD2, PLCH1, DYNC2LI1, ABHD6,
DOK6, SLC6A9, CDKN1C, TPO, SLC35F3, BACH2, KLC3, CYP7B1, EPB41L5, ZHX3, HIPK2, FRAS1, EFNA3, DDAH1, FHL1, SLC22A17, FERMT2, ABCA5, HACD3, SGCE, RBM20, PTPRZ1, PHACTR2, DACT2, FHIP1A,
RIMKLB, RNF11, KRABD3, GPC1, PDGFD, OC90, PRRX1, ZNF507, BEX4, CRIM1, ZNF354B, NGFR, CD248, CCDC80, MYH10, LGR4, PAQR6, RARB, C4orf33, CMTM4, SYNPO2, AHR, ALDH6A1, ISCA1, RAB36,
KRT24, ISLR2, CREBL2, SLC26A7, FRYL, TMX4, ELOVL6, ARSI, EVC2, CHRNA4, FBLN7, ADAM7, CTXN3, CFH, OLFM1, TSHZ3, UBE2E2, PTPRK, FAM181B, CDC37L1, EPN2, ARHGEF10, MYCBPAP, CDH22, HES5,
HKDC1, AMMECR1, TOM1L1, SIX1, KCNT2, GJD3, IL34, TCTN2, ASAP3, RGMA, FAM107A, CCDC160, HEPH, ALDH5A1, ZNF454, NEO1, CLCN3, WNT9B, ZC2HC1C, CPZ, GOLM2, PBXIP1, HNF4A, COL13A1, MAP3K21,
GNAI1, TEF, SLIT3, TWIST1, DLG5, LMO1, PDK4, LVRN, TPD52L1, HSPG2, COL4A2, DCAF8, ATP6V1B1, PLAT, MAGI2, SNTB1, PIP4P2, DCLK1, KIAA1958, B4GALT2, MLPH, GPR27, TEAD4, THBS4, CYP19A1,
RASL11B, BPNT2, GLDC, SHANK2, SLC25A23, NPEPPS, DDIT4, ZFP57, GPR173, FGFR2, SLC2A10, KIF13A, FAP, GSG1L, PPP1R14C, KCTD17, CFAP54, ZNF740, CXXC4, PLK5, KCTD6, LRIG1, TNC, GPM6A, ZRANB1,
ARL5B, EPB41L4A, CTHRC1, TSPYL5, FRMPD4, TP53I11, DCUN1D4, ZNF24, FLRT3, JAG1, MEGF9, GPC6, VIPR2, TMEM231, PCSK6, PAPPA, LURAP1L, PPP1R1B, DNHD1, BICC1, PWWP3B, CHRM3, ARHGAP35, FKTN, FBXO10,
APCDD1, DAAM2, COBL, CRISPLD1, TMEM72, MRGPRF, KLF12, ARHGAP5, CCNJL, SORT1, CDIP1, LRCH2, ME3, ZBTB20, GNA11, PARVA, PTK2, KCNH1, TMEM106B, RANBP17, FAH, KCNS3, CFL2, SSPN, GABRB1,
PGRMC1, LRRTM1, PALLD, TMCC3, CDKN1B, LGALS2, PLEKHA7, MPV17L, SLC35E2B, CCN3, MARK1, PPP1R37, HCAR1, LPAR1, ENTREP1, JCAD, ALDH1A2, NEBL, LZTS1, CGN, DPEP1, GPC3, XRCC5, WSCD2, CCDC149,
MEIS2, SYDE1, TRABD2B, PAK5, IRX4, ELOVL2, GGT1, MKX, KCNJ13, CTSK, ACACB, MSRB3, LNX1, INHBB, PNCK, KLHL29, PTPRT, GXYLT2, FMNL2, KAT2B, SLMAP, MEST, HYKK, UBLCP1, SPATA31F1,
PDCD4, CLSTN1, PLAAT1, WNT11, OCA2, SLC24A5, DDR1, CRB2, SYNE2, LHX2, GPR4, DLK1, OPN4, KCTD15, SPRN, RBMS3, ZMYND11, FSTL3, ATAT1, RARRES2, CCDC106, ADAMTSL3, CLTRN, PCDH18, SYNM,
TOM1L2, SPATA33, FBXO27, OXSR1, CCDC85C, ASPNAT, L3MBTL3, LRRC52, CBX5, C1QTNF5, PTS, COL6A6, ADGRA3, SLC16A1, ATP2B2, KCNJ8, LRP8, SOD2, NAV3, WWC2, LRRC18, ITGBL1, DAPL1, ELOVL7, RORC,
FBXL7, MAGED2, EPAS1, OPLAH, AHDC1, PHLDB2, RAP1GAP, KLK8, NAALADL2, FGFR1, TOB1, EPHB2, STXBP4, CYP2U1, PRRX2, ZBTB4, DTNA, DAAM1, KANK4, SFRP1, PIPOX, MIGA1, AIF1L, CDH19, ANO5,
C11orf52, PKDCC, GJA4, MMAA, MKLN1, TBC1D30, PALM2AKAP2, SEMA3F, PTPDC1, IGF2, PTCH2, SNN, COL5A2, MRAS, FAM8A1, MYRIP, PJA2, ATP8B3, EVC, ENAH, ATP11A, SLC12A1, STEAP1, TACC2, TSPAN11,
TSPAN7, OSMR, RBM33-DT, IP6K3, RBM24, TRHDE, RET, CBX6, P3H4, ABAT, FZD1, RPS6KA6, THSD7A, KLF15, ABHD14B, VLDLR, SYT9, NMNAT2, EBF4, ERLEC1, ASXL3, PKP2, WDR72, LLGL2, FJX1,
ARHGEF12, APPL2, HEG1, CDRT4
